# CPC006 A549 24H-quinacrine dihydrochloride dihydrate-10.0

Organism: Homo sapiens
Source: Enrichr library LINCS L1000 Chem Pert
Set type: genes differentially expressed after treatment with a drug or compound
Resource: https://clue.io/

Up-regulated or higher (50):
RAC2, CBFA2T2, CDH3, CDK2, NPM1, CCDC106, BHLHE40, DLGAP4, C6orf62, GHR, FBXO11, CR2, CIZ1, DNAJC22, ZP2, HMBS, NAXD, ZRSR2, C6orf47, CLTA, CLPX, GMNN, KCNF1, ACOX3, ZNHIT1,
MSH6, CFAP45, CHRDL1, WSB1, ACKR4, PCNX4, NOTCH1, ZNF821, ZPBP, AKAP13, ZNF93, CDC20, COL1A1, EP400, ZNF83, ABL1, EPRS1, PPP2R3C, AOX1, NOL3, L1TD1, ATXN10, APOBEC3A, RASGRF1, CDK4

Down-regulated or lower (100):
ARSB, CYLD, ATP8B2, MROH9, CENPA, GABRA5, CD47, CD84, WASHC3, CNIH1, ANKLE2, ANKHD1, GIPC1, EPS8, LAGE3, ALAD, ZC2HC1C, CD86, SATB1, IL1B, DAXX, ASB1, FAM234B, GFI1B, CLN5,
ATP6V0A1, DUSP3, PLEKHH3, EGFR, ATP6V1D, ADGRE3, PEX11A, DPY19L2P2, ADCY1, COA1, MYL9, NR0B2, ARHGDIB, VIPAS39, SMYD3, CDH18, COL4A6, GPATCH3, DBN1, H2AC8, ADRA1A, RBM15B, DPF2, KLHL21, CES3,
P2RY2, GRK3, CACNA1I, TFDP1, ATP8B4, LLPH, FERMT2, ACTB, STAT5B, ADAMTS7, BTN3A1, TIMM17B, PTPRC, CD7, CHN1, HAMP, ATP5MJ, APPBP2, MAPK13, CALU, FGF18, MVB12B, ARMC8, ELMO1, GK,
ANKRD27, GNAS, NENF, EPHA4, BAD, CDC16, EED, PTPN21, P2RY14, KIF14, ADAM5, APAF1, ARHGEF40, NALF2, LSR, OXCT1, HNRNPH2, COL5A1, CDKL5, DEGS1, NR0B1, GPR25, ENOPH1, SNCA, RBCK1
